Organism: Rattus norvegicus
Source: Enrichr library DrugMatrix
Set type: genes differentially expressed in rat or human cells and tissues after a compound
Resource: https://ntp.niehs.nih.gov/drugmatrix/

Up-regulated or higher (341):
Abcb10 Abcb6 Abcc4 Acaa1b Acaa2 Acads Acadvl Acox1 Acp2 Acp5 Acsl1 Acsl4 Acta2 Acyp1 Adh1c Adi1 Adora3 Adtrp Afg3l2 Auh Aif1 Akr7a3 Alad Alb Ankrd13c
Anxa1 Ap2m1 Apcs Apoc1 Apoe Araf Atp1b1 Atp5f1d Atp5mc1 Atp5pb Atp5po Atp6ap2 Atp6v1f Atp6v1h Atrnl1 Baz1b Bdh2 Bex3 Bola1 Bri3 C1h11orf58 C1qa C1qbp C5h1orf210 Ccl6
Cd63 Cd74 Cdc42 Cdhr5 Cdipt Cdk1 Cdkn2c Cdv3l1 Chchd4 Chkb Cib1 Cisd3 Clk4 Clns1a Cmbl Cnot10 Cog2 Col4a1 Comt Cops4 Cox19 Cox5a Cpt1a Ctsl Cubn
Cuta Cyb5a Cyp2e1 Dab2ip Dao Dcn Decr1 Dgkg Dpm2 Dpp4 Dpp7 Dusp11 Dync1li2 Dynll2 Dyrk2 Eci3 Eef2 Ehhadh Eif3h Eif5 Eln Emc10 Enpep Ephx1 Ephx2
Erlin1 Etf1 Exosc4 Ezr Fahd2a Fam107b Fam120a Fam98a Fars2 Fbl Fbxw5 Fcgrt Fgf9 Fmc1 Fmo1 Fn3k Ftcd Gal Gclm Gda Ggh Gipc2 Gk Gldc Glmp
Glod5 Gnmt Gprc5c Gpx2 Gpx3 Grn Grpel1 Gsr Gsta2 Gstm1 Gstp1 Gstt1 Guk1 Haao Hadh Hddc3 Herpud1 Hexa Hmga2 Hmgn1 Hnrnpm Hp Hprt1 Hspa8 Hspe1
Id1 Ifngr1 Igfbp3 Immt Irak1 Itpa Itprid2 Ivns1abp Jade1 Jagn1 Jtb Kansl3 Klc4 Klk1b3 Lamp1 Ldha Ldhal1 Ldhb Lhpp Lmbrd1 LOC364802 Lrp2 Lrpprc Lypla2 Macroh2a1
Mdh1 Mdh2 Mgmt Mgp Mgst1 Micos10 Mif Mlycd Mpst Mrpl21 Mrpl28 Mrpl43 Mrps30 Mrps7 Mtarc1 Mtarc2 Myh11 Nat8f3 Naxd Naxe Ndel1 Ndufa3 Ndufa5 Ndufb11 Ndufb8
Nedd8 Neurl2 Nfe2l2 Nherf1 Nipsnap1 Nme2 Nomo1 Npc2 Nudt16l1 Odc1 Osgin1 Palm2akap2 Papss2 Paxx Pbld1 Pck1 Pdzk1ip1 Pgam1 Pigr Plpbp Pnrc2 Polr2g Ppfia4 Prdx1 Prodh1
Psat1 Psma4 Psma5 Psma6 Psmb3 Psmb7 Psmc1 Psmd12 Psmd6 Psme1 Ptcd3 Ptpro Pttg1ip Purb Pxmp4 Rab11a Rab17 Rack1 Ralb Ranbp1 Rarres2 Rbm39 Rbm8a Rbp1 Ren
Retsat RGD1561181 RGD1564906 RGD1565889 Rhcg Rhoc Rnasek Rnf128 Rnf19a Rnf7 Rnpep Rpl10 Rpl10a Rpl12 Rpl23 Rpl39 Rps10 Rps11 Rps15 Rps19 Rps3a Rps5 Rps6 Rtl8a S100a9
Sat2 Sccpdh Scnm1 Sephs2 Sgta Shmt2 Slc13a2 Slc22a12 Slc25a4 Slc25a45 Smad5 Snrpel1 Sod1 Sparc Sparcl1 Spp2 Sptbn1 Sptlc1 Ssna1 Stt3b Sub1 Tagln2 Tarbp2 Tepsin Thap3
Timm13 Timm8a1 Tmed10 Tmed7 Tmem14c Tmem176a Tmem252 Tmem256 Tmem50a Tmem51 Tmem82 Tns1 Tollip Tpd52l2 Trappc6a Trir Tst Ttc1 Txndc12 Tyrobp Uap1l1 Ugdh UGT1A6 Unc50 Uqcrc2
Urod Use1 Usp3 Usp5 Vdac2 Vegfa Vim Vnn1 Vwf Xpo7 Xylb Zdhhc16 Zfc3h1 Zfp36l1 Zfp36l2 Zfp469

Down-regulated or lower (259):
Copz1, Spp1, Aadat, Pdcd6ip, Gclc, Fbxo9, Folr1, LOC103690178, Puf60, Ccdc47, Slc30a9, Hbs1l, Sostdc1, Akr1a1, Amfr, Nudt4, Ndufs2, Selenof, U2surp-ps1, Tmem50b, Pabir1, Sumo3, Lactb2, Atp6v1a, Pmpca,
Cndp1, Chpt1, Ldhd, Slc22a2, Fermt2, Wls, Bsg, Ethe1, Rnf130, Tpcn1, Kifap3, Psph, Bmal1, Cth, Adss2, Tubb4b, Selenop, Dcxr, Acy1, Bkgd, Kiaa1191, Mrpl41, Cryz, Cisd1, Anpep,
Atad3a, C18h18orf32, Dram2, Hao2, Arf4, Cops9, Sypl1, Spon1, Map4k3, Igfbp5, Rpl6, Polr2c, RT1-Da, Sult1c2a, Asic3, Atp5f1c, Clpx, Elovl1, Umod, Calml4, Eef1b2, Msrb1, Clcnka, Bach1, Acss2,
Scoc, Pgk1, Dio1, Ppp2cb, Ybx1, Pecr, Tpt1, Gbe1, Pts, Pcbp1, LOC685548, Pole4, Rbpms2, Fbp1, Anapc11, Pip4k2c, Tceal8, Septin4, Tmlhe, Snw1, Col4a5, Tmed9, Ndrg1, Bckdk, Kifc1,
Tspan3, Dusp7, Mal2, Ube2b, Slc17a5, Egf, Park7, Sesn1, Pkig, S100a1, Gabarap, Atp6v1c1, Hacl1, Slc35b3, Isyna1, Ermp1, Slco1a1, Msmo1, Cxcl12, Atp5f1a, Smagp, Cnot2, L3hypdh, Ddc, Ndufb7,
Rida, Btf3, Rab5if, Slc22a18, Anxa5, Cox7b, Atp1b3, Acadm, Ptger3, Ccni, Mccc1, Igsf11, Aldh6a1, Echs1, Taldo1, Tmem183a, Hnrnpk, Pdcd2, Calb1, Tsc22d1, Rbbp7, Rps8, Mpc1, Slc3a1, Mrps23,
Sdhb, Nnt, Klc1, Galnt11, Cxxc5, Mcee, Khk, Uqcrh, Fth1, H1f0, Lage3, Gdi2, Anapc5, Cotl1, Prelid1, Agxt2, Ciao2a, Gstt3, Hoga1, Txn1, Cltrn, Fmo3, Pacc1, Lamtor4, Higd2a,
Hibadh, Mrps24, Nlgn2, Zfand6, Dstn, Pmm2, Sc5d, Tpm4, Manba, Tgoln2, Fibp, Mrps5, Ipmk, Glul, Inmt, Stmp1, Son, Tacr1, LOC100910973, Id2, Ctnnbl1, Sdhd, Nid2, Bles03, Asb8,
Gnb1, Prkra, Epcam, Psma1, Serf2, Mgat3, Rere, Nit1, Iah1, Aspa, Perp, Zfp354a, Pah, Sert1, Gatm, Ubl3, Dhtkd1, Mrpl53, Pth2r, Defb1, Tprg1l, Cstb, Acsm2, Gucy1b2, Abhd14b,
LOC690109, Lamp2, Atp6v0b, Rab29, Hsbp1, Prodh2, Hcfc1r1, Golga7, Cpeb4, Pyroxd2, Mrps16, Ran, Prph, Nrep, Zfp638, Kcna2, Lgals3bp, Cycs, Tff3, Cdo1, Nptxr, Rin2, Hnmt, Abhd14a, Etfb,
Lyz2, Fxyd2, P4hb, Slc22a1, Coa5, Idh3g, Papss1, Picalm, Clcn1

Gene list: Nabumetone-2500 mg/kg in Corn Oil-Rat-Kidney-1d
